# Metyrapone

Organism: Homo sapiens
Source: Harmonizome dataset DeepCoverMOA Drug Mechanisms of Action
Set type: drug perturbation
Association: gene-small molecule associations by differential expression of gene following small molecule perturbation
Measurement: protein expression by mass spectrometry

High expression (92):
ZNF428 SRD5A3 TPM4 TPM1 CCDC57 TPM3 PTMS CCDC97 BLOC1S3 JPT1 PTMA RMDN2 BAG3 STMN1 TPM2 MTNAP1 STMN2 DECR2 ANGPTL4 EID2 PPP1R2B NOLC1 KHSRP TCEAL8 IKBKG
BAG4 PPP1R2 SOD1 RDH14 H2AC18 BORCS6 CALU BLOC1S5 LYSMD1 IGBP1 CDC14A TIMM8A PFKFB1 PSME1 MED8 OSTF1 MCRIP1 GTF2A1 CD58 TTC1 NDEL1 RCN1 WTAP MED30 NES
CLNS1A ANP32A CACNA1E DERPC RNF126 TMOD3 CD2BP2 RNF115 ZNF346 SKA3 PPP1R14B TIPIN SPPL2A TSSC4 NRBF2 FUBP1 GCSH ETAA1 MCPH1 ZNF503 ATP2C2 TANK CNPY2 MYCBP H2BC26
ATXN1L NASP SUMF2 CFAP36 RAMAC NDUFS6 TMOD1 TMSB10 GTSF1 ZYX RCHY1 ZWINT UQCRB PFDN4 EIF3C BCL9 DNAH6

Low expression (100):
MARCHF7 MYH7B KSR2 MYO7B HBA1 YPEL5 SHANK3 ALDH1L2 SAMTOR CCDC158 C12orf60 CD151 LSM10 LARP6 DENND5A MYH13 ZMYND19 B2M CCNDBP1 RASA2 INVS RETREG1 ADCY10 TPK1 HEMK2
IER3IP1 TIPE1 ADGRG6 B4GALNT1 MYH4 GPR108 FBF1 TTN SPAG17 ZSCAN26 DNAH2 SPTB SON QTGAL TUBAL3 ZNF675 TMEM64 REPS2 KIAA0825 POLR2K RBX1 CCAR2 HINFP TBC1D13 LMX1B
APLP1 SYPL1 ZNF114 CABLES1 FJX1 LMF2 ANKRD10 ZFP30 RALGAPA1 LRRC7 SEC61A2 PTPDC1 TRIB3 NDFIP2 CLIP4 AP5B1 SLC11A2 STYK1 RAD9A LAMTOR2 IFITM3 CYB5A CD81 OSTM1 WDR59
TMEM87B MON1A CD55 RCBTB1 RNF139 NUDT16 MT1E CCDC102A TRAPPC3 PCSK5 FAM199X SNX7 FBXL2 PSMG4 MFAP3L RELT VWA5A HNRNPK B3GALT6 CCDC117 ENC1 F2 EIF3K ALG11 KMT2C

Link: https://pubchem.ncbi.nlm.nih.gov/compound/4174
